apratoxin A 6326668 human GSE2742 sample 3070
Homo sapiens, Enrichr library Drug Perturbations from GEO

Study: GSE2742
Set type: genes differentially expressed after treatment with a drug or compound
Resource: http://www.ncbi.nlm.nih.gov/geo/

Up-regulated or higher (246):
ABCG2, ACTB, ACTG1, ACTN4, ADGRG1, AGRN, AKR1B10, AKR1C1, AKR1C2, AKR1C3, ALDH3A1, ALDOA, ALG5, AMIGO2, ANKRD11, ANP32B, ANXA1, ANXA5, ASNS, ATF4, ATP1B1, ATP1B3, ATP5F1B, ATP5F1C, ATP6V0C,
B2M, CALB2, CAMK2N1, CAPN2, CAPZA1, CARS1, CCNB2, CCNI, CCT4, CD81, CDC25B, CDK2AP1, CEACAM6, CEBPB, CERS2, CFL1, CHPT1, CLDN7, COTL1, CRYBG1, CS, CSK, CYB5R3, CYCS, DDAH1,
DPP3, DSTN, ECT2, EEF1A1, EEF1A1P9, EEF1A2, EI24, EIF1AX, EIF3H, EIF4G2, ENGASE, EPCAM, EPHX1, EPRS1, F8A1, FAM120A, FAT1, FAU, FHL2, FOXA1, FTH1, FTH1P5, FTL, G6PD, GAPDH,
GARS1, GCLC, GCLM, GIPC1, GMPS, GNAS, GPX2, HAX1, HDGF, HEXB, HMGB1, HMGN2, HNRNPL, HSD17B12, HSP90AA1, HSPA1A, HSPD1, HSPH1, HUWE1, IARS1, IFNA17, IRAK1, JUP, KCMF1, KRT18,
LAMA5, LAMB3, LBR, LDHA, LGALS3, LGALS4, LRRC14, LYZ, MAFG, MALL, MAP2K1, MDH1, METTL9, MGLL, MIR1244-3, MIR21, MMADHC, MSH3, MT1H, MT1HL1, MT2A, MTDH, MTHFD2, NACA4P, NARS1,
NDUFA9, NDUFV2, NELFE, NOMO2, NPIPB5, NPM1, NQO1, NUCLEOLIN, OAZ1, ODC1, OLA1, PABPC1, PABPC3, PABPC4, PARK7, PGAM1, PKM, PLEKHB2, PLOD3, PLS3, POLR1D, POLR2G, POMP, PPA2, PPDPF,
PPIA, PPP1R11, PPT1, PRKD2, PRR11, PRSS3, PSAT1, PSMA1, PSMC5, PSMD1, PSMD14, PTDSS1, PTPRK, PYGB, RAB15, RAB5IF, RAC1, RBM39, RBM47, RBMX, RHBDF1, RLIM, RNF128, RPL21, RPL21P28,
RPL23, RPL27, RPL41, RPL7, RPN2, RPS18, RPS2, RPS23, RPS27A, RPS3A, RPS4X, RTN4, S100A10, S100P, SAE1, SARS1, SEC61A1, SERINC1, SET, SLC12A2, SLC2A1, SLC38A1, SLC38A2, SLC3A2, SLC52A2,
SLC67A1, SLC7A1, SLC7A11, SLC7A5, SNX3, SOSTDC1, SPCS1, SPINT2, SRP9, SRPRB, STARD7, STRAP, SUZ12P1, TAF10, TCEA1, TCP1, TFRC, TMEM123, TMEM87A, TPI1, TPT1, TRIB3, TRMT5, TTC17, TUBA1B,
TUBA1C, TUBA4A, TUFM, TXN, TXNL1, TXNRD1, UBA2, UBB, UBC, UBE2E3, UGDH, USP14, VAMP7, VAPA, XPO1, YARS1, YBX1, YBX3, ZBED5, ZMPSTE24, ZNF611

Down-regulated or lower (354):
ACAT2, ACP1, ACTR2, AGR2, ALDH18A1, ALDH2, ANP32A, ANXA10, ANXA11, ANXA13, ANXA2P2, APEX1, APRT, ARF1, ARF4, ARPC3, ATAD2, ATP1A1, ATP5F1A, ATP5F1E, ATP5MC2, ATP5MF, ATP5MG, ATP5MJ, ATP5PB,
ATP5PD, ATP5PF, AURKAIP1, BANF1, BSG, BTF3, BZW2, CALM2, CALML4, CAPRIN1, CBX1, CCDC47, CCT2, CCT3, CD151, CD164, CD24, CD46, CD63, CD9, CDK4, CHMP2A, CIB1, CKS1B, CNBP,
COA3, CORO1C, COX17, COX5A, COX5B, COX6B1, COX6C, COX7A2, COX7C, COX8A, COXFA4, CRABP2, CRIP1, CST3, CSTB, CTCFL, CYP51A1, DAP3, DAZAP2, DBI, DDX39B, DEK, DHCR24, DHCR7, DHX15,
DHX9, DYNLRB1, EDF1, EEF1B2, EEF1D, EEF2, EIF2S3, EIF3D, EIF3I, EIF4A2, EIF4B, ELOB, ENY2, ETHE1, ETS2, FBL, FDFT1, FDPS, FEN1, FIS1, FKBP1A, GABARAP, GANAB, GCNT3, GDI2,
GGCT, GLUL, GNG12, GPX4, GSTO1, GSTP1, H1-0, H3P6, H4C3, HDAC1, HIGD2A, HLA-B, HLA-G, HMGB2, HNRNPA1L2, HNRNPA2B1, HNRNPA3, HNRNPAB, HNRNPC, HNRNPF, HNRNPH2, HNRNPK, HSBP1, HSP90AB1, HSP90B1,
HSPA5, HSPE1, IDH1, IDI1, IGFBP6, ILF2, IMP3, IMPDH2, INPP1, IRF3, KDELR1, KDELR2, KLK10, KLK6, LCN2, LGALS3BP, LIN7C, LOC100293160, LSM4, LSM7, LY6E, MAGOH, MANF, MCM7, MIF,
MLEC, MRPL17, MRPL24, MRPL33, MRPS17, MRPS33, MSN, MT1F, MYC, MYH9, MYL12B, NACA, NDUFA1, NDUFA13, NDUFAB1, NDUFB4, NDUFB5, NDUFS6, NDUFS8, NDUFV1, NELFCD, NGRN, NHP2, NME1-NME2, NONO,
NOP10, NPC2, NUDC, NUDT21, NUDT4, ORMDL2, P4HB, PDIA3, PDIA4, PDIA6, PFDN2, PFN1, PLAAT3, PNN, POLD2, POLR2E, POLR2J, POLR2L, POTEKP, PPA1, PPIB, PPIH, PPP1CA, PPP1R14B, PPP2R1A,
PRELID3B, PSMA4, PSMB3, PSMC2, PSMD8, PSMG2, PSORS1C2, PTMAP5, RAB11A, RAB25, RAB6C, RACK1, RAD23B, RAN, RANBP1, RBBP4, RBX1, RCC1, RNASET2, RNPEP, RPA3, RPL10, RPL10A, RPL11, RPL12,
RPL13, RPL13A, RPL13AP6, RPL14, RPL15, RPL17, RPL18, RPL18AP3, RPL22, RPL23A, RPL24, RPL26, RPL28, RPL29, RPL3, RPL30, RPL31, RPL32, RPL34, RPL35, RPL35A, RPL36, RPL36A, RPL36AL, RPL37,
RPL38, RPL39, RPL4, RPL6, RPL7A, RPL8, RPL9, RPLP0, RPLP1, RPLP2, RPS11, RPS12, RPS13, RPS14P3, RPS15, RPS16, RPS19, RPS21, RPS24, RPS25, RPS26, RPS27, RPS29, RPS3, RPS6,
RPS7, RPS8, RPSA, S100A11, S100A4, S100A6, SCD, SCP2, SDHA, SEC11A, SEC31B, SEC61G, SEH1L, SELENOW, SEPTIN2, SERBP1, SH3BGRL3, SLC25A3, SLC25A6, SLC44A4, SLC4A2, SLIRP, SNRPC, SNRPD2, SNRPD3,
SNRPE, SNRPF, SNRPG, SPINK1, SQLE, SRPRA, SRSF1, SRSF3, SRSF9, SSBP1, SSR2, SSR4, STIP1, STRA13, SUB1, SUMO2, TAGLN2, TIMM13, TIMP1, TM9SF3, TMBIM6, TMED2, TMEM230, TMEM258, TMEM59,
TMSB10, TMSB4X, TOMM20, TOMM7, TRIM31, TRMT112, TSPAN1, TSPAN8, TSPO, TUBB, TUBB3, TUBB4B, UBA1, UBA52, UBE2C, UBE2E1, UBE2N, UBE2S, UFC1, UFD1, UQCR10, UQCRB, UQCRC2, UQCRFS1, UQCRH,
UXT, VDAC2, YWHAH, YWHAZ
